Organism: Homo sapiens
Source: Enrichr library L1000 Kinase and GPCR Perturbations
Set type: genes differentially expressed after knockdown, knockout, mutation or overexpression of the named gene
Resource: https://clue.io/

Up-regulated or higher (300):
TRPC3, RPL23AP53, ACOXL, SLC6A11, OTOF, RNFT1, OR2F2, DDX51, SLC52A1, KIF26B, IKZF3, LCOR, DLGAP2, MED25, PPP4R2, ZW10, CSHL1, GALR2, HOXA6, ZBTB7A, LMX1B, TRPV4, HOXD12, KCNH6, SNTB2,
ZPR1P1, SMG7-AS1, IL10, ZBTB33, RFX1, NRDE2, MLL4, ZNF343, GDF15, MGAT3, XYLB, DMRT1, POU1F1, OPN1SW, MKRN3, OMP, HUS1, RPL29, PCDHGA11, H6PD, GNRHR, FCN2, ADCY10, RPL8, RELA,
PCDH11X, TIGD6, GHSR, ZNF613, RNF6, BPESC1, SLC9A3, SPSB1, RPL24, ZNF407, XPNPEP2, CHAT, OR2J3, BTF3P11, IL36R, PVR, RBM48, TTC22, H4C7, SIGLEC8, NOS3, CDC42EP4, TEF, UNC93A, TPT1,
TEAD3, H2AC15, NFATC4, CACNA1C, RS1, CXCR5, HSD17B3, DUX4L8, CRX, LOC100507164, IGH, OXT, ABL2, SOX14, SNTG2, H3C1, SAA3P, MROH7, FSCN2, GSG1, SLC35A2, ESS2, HR44, TREH, ETV2,
ANKRD53, RPS7, LRP12, SLC26A1, MYO3A, NPPC, KRTAP1-3, FGF16, LIM2, AFF3, TP53AIP1, PLD1, MYH15, KNL1, APEX2, HTR7P1, KCNJ13, MPIG6B, WNT6, NPVF, KRT8, HOXB8, JAK3, EIF1B, RFPL1,
TUBB7P, CHRNA4, PPP4R4, ATXN7L1, MYO10, ZNF484, PRKCE, ATXN3L, TSBP1, TRMT44, FGF23, HOXD9, GPR25, NOL10, LOC220077, CRYBG2, NCR1, CNGB1, VCPIP1, MAPK8IP3, IGHG1, MYO7B, GLRA1, NAG18, DNAAF8,
CAMK4, NOP14-AS1, SPICE1, ARMCX4, ABCC8, KCNG1, ASB4, PRDM9, KRT33A, POU3F3, LOC100093698, R3HCC1L, NPBWR2, HABP4, POMC, LEP, SLC6A2, MIR622, IMPG1, HIC1, GTPBP1, RERE, KPNA5, LOC100287387, OR1A1,
CLCN4, CHRNE, CRYBA2, CGGBP1, STK3, G6PC2, STAMBPL1, H1-1, TLX2, CELA2A, LRRC3, ZNF549, PLSCR2, CEMP1, PRICKLE3, TBX1, GSC2, DOCK6, NFKBIB, TBC1D22A, HES2, CEP104, EMX1, FGF8, FOXB1,
LMTK2, MGAT5, SIGLEC9, SPATA2, GH2, ADRA1A, ADAM3A, TEX12, GABARAPL3, LY9, PIGA, FBXO22, POU4F3, BMP10, GPR39, WNT3, MAGIX, PPARD, GYPE, MKRN7P, BCAP29, NEUROG2, MLLT1, LLPH, HPS1,
IFNW1, MAU2, NR5A1, HS6ST1, ARMH3, PCDHB17P, SEMA3D, CBARP, CSNK1G1, EEA1, MMP20, ASS1, NF2, MAG, TSKS, XPO4, RUNX1, GDAP2, XIAP, MAGEC3, DMPK, ZNF696, CYP2U1, ZNF75D, GCM1,
DDX4, RPL7, CDHR2, ZNF80, LOC100130354, PPP1R37, ZFTRAF1, LHX5, MOCS1, SIM1, COL19A1, ITPKC, ASIC3, PRO2964, TNP2, SBNO1, OR2J2, RPS6, HOXA3, RBM34, ZNF225, ZBTB17, NGDN, GOLGA8G, SCAND2P,
DNASE1, MBL1P, ASCL2, SYT5, IFT54, BMP15, KCNQ4, NMUR1, BMP8B, SPATA31C2, AANAT, ITGB1, RARB, EEF1G, CRACDL, KCNJ6, MIP, PPP2R1B, ATXN2L, CDK5R2, NTN3, PIK3C3, RPS27A, EIF4G2, LY6G6E

Down-regulated or lower (300):
AARSD1, ABCG4, ABI2, ACKR5, ACRV1, ACTG1, ADAM18, ADAM20, ADAM22, ADAM29, ADAM5, ADAMTSL4, ADRB3, ANGPTL7, ANKRD26, ANXA7, AOC4P, APAF1, APC, APOL5, ARHGAP1, ASIC2, AVPR1B, B3GNT4, BLTP3B,
BTN1A1, BTNL2, CABP5, CACNB1, CAMKK2, CCDC7, CCDC71, CCDC87, CCZ1, CD40LG, CD5, CDH8, CEP41, CFAP70, CFAP74, CHIA, CHRNA2, CHRNA6, CMKLR1, COLQ, CPLANE1, CRB1, CYRIB, CZIB, DCLK2,
DELE1, DIPK2B, DKFZP434A062, DMC1, DRC4, DRD5, DTNB, DYM, EDA, EDRF1, EEF2KMT, ELP1, EMILIN2, FAM149B1, FAM182B, FAM224A, FAM66D, FBXL18, FLJ11710, FOXN3-AS2, FRMD1, FSTL4, GABRR2, GEMIN7, GJC2,
GP6, GPATCH4, GPR12, GPR21, GPR31, GPR45, GPR50, GPR52, GRIP2, GRM8, GSN-AS1, GTPBP3, H2BC12, HCG26, HCN4, HECW1, HIVEP3, HRH3, HTR1A, HTR4, HTT, ID2B, IFNA10, IFNA14, IFNA17,
IFNA21, IFNA4, IFNA7, IL16, IL25, INCENP, INE1, INHBC, INO80D, IPO9, ITIH4, KCNA4, KCNJ14, KCNK7, KDM8, KIF25, KIR2DL1, KIR2DL2, KIR2DL3, KIR2DL4, KIR2DS1, KIR2DS3, KIR2DS4, KIR3DL3, KIR3DX1,
KLHL25, KMT2A, KPNA2, KRT38, KRT84, KRTAP5-8, LAMA1, LINC00652, LINC01558, LINC01565, LINC01587, LOC100128640, LOC100130331, LOC100506571, LOC100507009, LOC145678, LOC730227, LPAR4, LRAT, LRRC37BP1, LRRC75B, LUZP2, LYZL6, LZTS3, MADCAM1,
MADD, MAP2K5, MAPKAPK5-AS1, MBD2, MC2R, MCF2, MCM3AP, MMP26, MRPS2, MSH3, MT1HL1, MT4, MTMR10, MTMR8, MTRF1L, MYOZ3, N4BP3, NCR2, NDST4, NF1, NME8, NOS1, NPFFR1, NR6A1, NT5M,
NUDT13, NUDT7, NUP188, NUP214, OR12D2, OR12D3, OR1D2, OR1E1, OR2F1, OR52A1, OR7C2, OR7E24, PADI1, PCDH11Y, PCDHGA9, PCMT1, PCNX2, PHAF1, PHF20, PHLDB1, PLEKHM1, POU4F2, POU6F1, PPEF2, PPP1R3A,
PPP2R2B, PPP5C, PRAMEF11, PRDM5, PREX2, PRMT2IP, PRODH2, PSIP1, PTTG3P, QTMAN, RAD17, RBFA, RBMY2FP, RDH8, REEP2, REEP5, REG1CP, RFPL3, RFX3, RGS6, RGSL1, RND2, RPL3, RPS10, RPS15,
RPS17, RPS2P45, RPS3A, RPS6KA6, RRH, RUNX2, S100A13, SCARF1, SCIN, SCNN1G, SIGLEC6, SIGLEC7, SIRPB1, SIRT3, SIRT5, SLC14A2, SLC1A7, SLC24A1, SLC25A30, SLC5A4, SLC5A7, SLC66A3, SLC6A5, SLITRK2, SPG21,
STARD8, SYDE1, SYT12, SYT2, TAS2R1, TAS2R13, TAS2R16, TAS2R7, TBC1D30, TBXT, TDRD3, TEX13B, TEX28, THRA, TMCO6, TMEM11, TMEM8B, TMPRSS6, TOP3A, TRDMT1, TRGV5, TRMT9B, TRPV5, TSPY1, TUB,
TUBA8, UBC, UBE2D2, UBXN2B, UQCRB, USP22, USP46, WSCD2, YWHAH-AS1, ZBTB3, ZC3H7B, ZDHHC6, ZFR2, ZKSCAN3, ZNF154, ZNF197, ZNF208, ZNF236, ZNF280B, ZNF492, ZNF493, ZNF609, ZNF710, ZNF839, ZSWIM1

Set: MAP2K5 knockdown 96h MCF7
